Organism: Homo sapiens
Source: Enrichr library Proteomics Drug Atlas 2023
Set type: proteins whose abundance changes after treatment with a compound
Resource: https://www.nature.com/articles/s41587-022-01539-0

Up-regulated or higher (145):
NHEJ1 ITGA1 ABHD2 ALPK1 CBY1 ZSCAN5A ZMYND19 KDF1 ZNF672 SEPTIN5 AMPD1 S100A5 PLXND1 OSCP1 TMEM63A TBC1D7 FRMD6 ZBTB9 FZR1 UBE2W LZTS1 RIBC2 PSIP1 FN1 ANTKMT
KIAA0513 ZSCAN32 ADIRF JMY BFAR HSPH1 ZNF791 TFAP2C ARPP19 KMT2B PJA1 LAMC3 RMI2 CRPPA ATP6V0A1 ETV6 TCEA2 OSTM1 TBX3 PPP2R2D UQCRH ABHD14A CNTRL ADGRL1 VEZT
BMP8A AGFG2 GJC1 SAMD12 NECTIN3 SATB1 ZNF296 ADCK5 BACH2 TRIM9 ENC1 PLSCR3 DCDC1 TIMM10B CIPC SLC26A11 POMT1 HIF1A LIX1L IER5L FDXACB1 AKNA CEP104 PALB2 PBX3
FAM135A ABCB4 DENND5A WNK2 POLQ ZNF12 BRSK1 MED22 ANKRD36 GGACT FANCL PTP4A2 HHEX RAB5IF ATL1 AMACR SLC30A3 SNX19 HSCB IGFN1 HELB RAMAC DVL3 TRIM7 HOXB4
ZNF16 NR1D2 GID8 MIF AP5M1 ZSCAN25 KNSTRN ATP2A1 F13A1 KCTD2 MYH13 RYK ZCCHC10 SLC2A13 MAML1 DET1 PIK3C2B PYGM RNF7 GLRX MAPK7 ATP6V1F USP42 SLF2 SUPT7L
ALDH1L2 HERC3 CDC42SE2 OTX1 ATF3 JPT1 CLK1 NPHP1 BCDIN3D PRELID1 CAPN6 ABCA3 FAM219A CLASP1 SLC41A1 BBS7 KCNAB2 ZNF319 AGTRAP PRSS12

Down-regulated or lower (145):
CHKB ZNF430 BTBD3 RNF146 DUS4L USP27X PLGRKT ZNF597 PUSL1 DNM1L SEZ6L2 FBXO45 CCDC14 INHBA DYRK2 ATP6V0D1 F2 RAB30 FAM174A MYPOP ZG16B PEX26 NUP62 ZNF669 SPTBN5
GALNT3 LIPT1 PLEKHG6 SNTB1 ZXDB PSMG4 MIEN1 CETN1 COPS4 MED31 PPP2R5C CDPF1 SLC35A4 PPP1R2B RPS21 SREBF2 RAET1G ZNF564 MTRF1 S100A2 HLA-B TENT5A RAD52 FBXO46 NRIP1
ROBO3 ZNF337 RNF19B ITGB3BP CDC42EP3 EPB41L1 HECW2 ALDH1A1 STMN2 ZNF740 YAP1 NFKBIE NOTCH3 FAM117B PIP5K1A PCSK5 SH3BGRL2 ZNF114 COQ4 SULT1C2 VPS13A ACTN4 HERC6 PHF20 WHR1
CDKN1B HERPUD1 GSTM4 PCLO CEP120 LMTK2 GGPS1 DPH7 TMEM62 CRYBG2 GSTA1 NKAP ZNF324 LRRC45 TTC13 SLC1A4 CDON TSSC4 CNTLN PIP ALDOA ANKRD10 BET1 KDELR2 ACSF2
BCL2L1 CCDC158 PAQR7 COL6A6 CNNM1 SNX13 N4BP2L2 LACC1 SERINC5 TMEM101 HAUS7 MAD2L2 COPE GOLGA7 KIAA0825 MTSS2 KLHL15 CBR1 ZZZ3 MYZAP ECI1 PPP1R3D FRMPD3 SIRT3 SFXN5
ENOX2 STARD7 EHF WDR5B MYL6 SHFL HBA1 KLHL22 RHOD ZNF316 PPT2 UBE2C MOSPD3 MANEAL SRF GPRC5B SLC6A17 YIPF1 LMF1 AZGP1

Gene set: Sultiame
